# LJP006 MCF7 3H-AZD-5438-0.37

Organism: Homo sapiens
Source: Enrichr library LINCS L1000 Chem Pert
Set type: genes differentially expressed after treatment with a drug or compound
Resource: https://clue.io/

Up-regulated or higher (30):
- TCIM (transcriptional and immune response regulator)
- DDIT4 (DNA damage inducible transcript 4)
- FHL1 (four and a half LIM domains 1)
- LEF1 (lymphoid enhancer binding factor 1)
- C1orf115 (chromosome 1 open reading frame 115)
- STEAP1 (STEAP family member 1)
- ALCAM (activated leukocyte cell adhesion molecule)
- CSNK2A2 (casein kinase 2 alpha 2)
- EIF5A (eukaryotic translation initiation factor 5A)
- AZGP1 (alpha-2-glycoprotein 1, zinc-binding)
- TGM2 (transglutaminase 2)
- LPL (lipoprotein lipase)
- CD36 (CD36 molecule (CD36 blood group))
- S100A4 (S100 calcium binding protein A4)
- LGALS1 (galectin 1)
- CXADR (CXADR cell adhesion molecule)
- PRAME (PRAME nuclear receptor transcriptional regulator)
- PYCARD (PYD and CARD domain containing)
- SERPINF1 (serpin family F member 1)
- ESR1 (estrogen receptor 1)
- LYZ (lysozyme)
- HLA-DQA1 (major histocompatibility complex, class II, DQ alpha 1)
- G0S2 (G0/G1 switch 2)
- SORD (sorbitol dehydrogenase)
- EMP3 (epithelial membrane protein 3 (MAM blood group))
- SERPINA5 (serpin family A member 5)
- TRIM13 (tripartite motif containing 13)
- TPD52L1 (TPD52 like 1)
- EIF2S3 (eukaryotic translation initiation factor 2 subunit gamma)
- C3 (complement C3)

Down-regulated or lower (28):
GTPBP8, ENPP2, PAX5, IGF1R, PROM1, GUSBP11, PRDM2, AURKA, CCNA2, GOLM1, TMX4, POU2AF1, SPINK1, CCNF, ADM, CD24, UCHL1, SPRR3, SNAP25, EIF5, KRT23, MS4A1, DDX3Y, CXCL13, AUTS2,
EGFR, IGHM, RPS4Y1
